Organism: Rattus norvegicus
Source: Enrichr library TG GATES 2020
Set type: genes differentially expressed in rat or human cells and tissues after a compound
Resource: https://toxico.nibiohn.go.jp/english/

Genes (394):
Ttc9c, Mrpl49, Ndufaf4, Slc16a12, Nol9, Oas1a, Zfp420, Nrg1, Dus4l, Creg1, Gar1, Asf1a, Dnajc2, TRIM34B, Rsbn1, Rrp9, Irf7, Gpatch4, Kxd1, Tor3a, Pptc7, Pcmtd2, Stk17b, LOC100910237, Mx1,
Slc39a14, Slc17a3, Adss1, Nolc1, Rnf128, Gimap4, Glrx2, Psph, Lgals3bp, Rnf25, Nr5a2, Fmo1, Ruvbl2, Adamts7, Tmem147, Iqgap1, Hspb8, Slc16a6, Gclc, Psmd14, Faap20, Onecut1, Pgam5, Gclm, LOC100912449,
Cgref1, Nek9, Smn1, Tmem41a, Sars1, Zfyve1, Sin3a, Atxn1l, Rcbtb2, Tbc1d23, Rab40b, Inhbe, Tma16, Prmt5, Cpa2, Mcts2, Usp18, Cish, Hs6st1, Ltv1, Tppp, Sh3bgrl, Mtap, Mx2, Rtp4,
Smarca2, Iars1, Asns, Sgk1, Polr1f, Map3k12, Rad23b, Avpr2, Cebpz, Rig1, Brix1, Eif2b1, Tfb1m, Ppcs, Arhgap6, Nek6, Lgsn, Mybbp1a, Ccdc117, Clk4, Deptor, Psmg2, Mboat1, Otud6b, Slpi,
Comtd1, Psmd1, Znhit3, Heatr1, Znhit6, Ca2, Fgf21, Eif2b3, Coq8a, Wfdc2, Dhx58, Elovl5, Vgll4, Parp14, Giot1, Ist1, Ufl1, Slc19a2, Srxn1, Tssc4, Angptl2, Rbm17, Pisd, Polr3g, Slc3a1,
Hsd17b7, Aqp8, Rrp15, Akr7a3, Mrps34, Gstp1, Cryl1, Ddx21, Csnk1g3, Cyp2j3, Pinx1, Zcchc8, Hnrnpa3, Cenpv, Mrpl12, Mvd, Utp4, Pus1, Impdh2, Emc1, Hmgcs1, Pop7, Plekhb2, Jund, Tbc1d31,
G3bp1, Me1, Zfp61, Eif2ak2, Cars1, Xpnpep2, Atp6v0e2, Gstcd, Ugt2b34l1, Bmf, Sgf29, Arid4b, Mier3, Grb10, Rdx, Ctps1, Slbp, Fdx2, Tomm5, Hltf, Dusp1, Ppp2r5e, Nol12, Nedd9, Ubiad1,
Apex1, Nle1, E2f5, Bud23, Galnt1, Gpbp1, Jun, Tuba4a, Fxyd1, Spink1, Bhlhe40, Slc25a25, RT1-S3, Thumpd3, Timm8a1, Amfr, Greb1l, Idi1, Tut7, Fbxl5, Setd4, Ppil3, Rpf2, Nifk, Msmo1,
Ppan, Pdcd4, Col5a2, Dtx3l, LOC102555644, Cltb, Acy3, Tnfrsf1a, Phkb, Nop16, Reps2, Trmt1, Aimp2, Tdp2, Adar, Fdft1, Cpped1, Slc43a1, Ruvbl1, Eif4ebp1, Nop2, Tbl3, Ripk4, Ikzf5, Nfe2,
Galnt4, Agxt2, Sbspon, Mrpl38, Aldh6a1, Atp11c, Pa2g4, Rangrf, Dusp5, Imp3, Defa5, Foxp1, Yars1, Ghrl, Tmem135, Pno1, Sdad1, Mafb, Isg15, Wdr74, Actn3, Trim47, Smoc1, Slc1a4, Ube2h,
Insig1, Utp25, Txnrd1, Ermard, Usp32, Ggps1, Ildr2, Slc35e3, H6pd, Pm20d2, Arpp19, Timm9, Ipo7, Cyp51, Acox3, Ptrh2, Hsph1, Kdm6a, Nup93, Slc3a2, Rnf141, Prmt3, Umps, Mrto4, Mettl15,
Znrd2, Ddx18, Thg1l, Psat1, Asrgl1, Slc28a2, Lysmd2, Crebrf, Lepr, Hmox1, Ppid, Eif1a, Htatip2, Trmt61a, Fam98a, Exosc1, Foxa2, Bysl, Utp14a, Cxcl12, Hsf1, Nars1, Dkc1, U2af1, Rrp1b,
Nopchap1, Anxa4, Cyfip2, Maf1, Tsr1, Coq10a, Aimp1, Kti12, Sgpl1, Lgr4, Lrp11, Tnfrsf11b, Acat2, Arhgef26, Mmut, Rrp12, Vegfa, Mrps18b, Wdr43, Nop58, Slc40a1, Hhex, Ofd1, Ddhd1, Mmd2,
Mdn1, Pak1ip1, Phgdh, Slco1a4, Ccdc86, Bzw2, Gnat1, Wdr12, Dnajc21, Pde4b, Ano9, Nr3c1, Polr1a, Tle1, Nqo1, Rrp8, Mrps2, Trub1, Serpina5, Trim37, Rmp24, Stat3, Gbp7, Dph5, Polr1e,
Atf4, Brd1, Tap1, Dyrk2, Atad3a, Crem, Jmjd1c, Gucy1b2, Noc2l, Clcn5, Naa10, Il33, Eef1e1, Eef1akmt2, Ftsj3, Ceacam1, Klf12, Eif2s1, Nop56, Qtrt1, Tiparp, Mybl1, Ccni, Cct6a, Nol8,
Zfp467, Wsb1, Vps13d, Noc4l, Xpo4, Trmt6, Abcc4, Stat2, Emc6, Slc35a5, Igf2bp3, Cep76, Gtf2h1, Mfhas1, Cmpk2, Csad, Mrpl47, Mmgt2, Slc6a12

Gene set: 6hr cephalothin
